# myosmine-6055

Organism: Homo sapiens
Source: Harmonizome dataset CMAP Signatures of Differentially Expressed Genes for Small Molecules
Set type: small molecule perturbation
Association: gene-small molecule associations by differential expression of gene following small molecule perturbation
Measurement: gene expression by microarray

Increased expression (99):
- ACP3 (acid phosphatase 3)
- ADAM12 (ADAM metallopeptidase domain 12)
- ADAM22 (ADAM metallopeptidase domain 22)
- ADRA1A (adrenoceptor alpha 1A)
- AMT (aminomethyltransferase)
- APOC1 (apolipoprotein C1)
- ASIC3 (acid sensing ion channel subunit 3)
- ATN1 (atrophin 1)
- ATP2A3 (ATPase sarcoplasmic/endoplasmic reticulum Ca2+ transporting 3)
- BCAM (basal cell adhesion molecule (Lutheran blood group))
- BICDL1 (BICD family like cargo adaptor 1)
- BIN1 (bridging integrator 1)
- CARF (calcium responsive transcription factor)
- CD36 (CD36 molecule (CD36 blood group))
- CLCN7 (Cl-/H+ antiporter 7)
- CLEC4M (C-type lectin domain family 4 member M)
- CLPS (colipase)
- CORO2B (coronin 2B)
- CPEB1 (cytoplasmic polyadenylation element binding protein 1)
- CSTA (cystatin A)
- DSC2 (desmocollin 2)
- DUSP13B (dual specificity phosphatase 13B)
- ECE1 (endothelin converting enzyme 1)
- ELAVL3 (ELAV like RNA binding protein 3)
- ELL2 (elongation factor for RNA polymerase II 2)
- EPM2A (EPM2A glucan phosphatase, laforin)
- ERO1B (endoplasmic reticulum oxidoreductase 1 beta)
- EZR (ezrin)
- FBXL7 (F-box and leucine rich repeat protein 7)
- FHIT (fragile histidine triad diadenosine triphosphatase)
- GABARAPL1 (GABA type A receptor associated protein like 1)
- GALR2 (galanin receptor 2)
- GCNT2 (glucosaminyl (N-acetyl) transferase 2 (I blood group))
- GNA15 (G protein subunit alpha 15)
- GPRIN2 (G protein regulated inducer of neurite outgrowth 2)
- GPT (glutamic--pyruvic transaminase)
- GSDME (gasdermin E)
- HIVEP3 (HIVEP zinc finger 3)
- HNRNPDL (heterogeneous nuclear ribonucleoprotein D like)
- IL1RN (interleukin 1 receptor antagonist)
- ING2 (inhibitor of growth family member 2)
- INTS1 (integrator complex subunit 1)
- ITGA8 (integrin subunit alpha 8)
- ITM2C (integral membrane protein 2C)
- KCNJ5 (potassium inwardly rectifying channel subfamily J member 5)
- KLF13 (KLF transcription factor 13)
- KMT2A (lysine methyltransferase 2A)
- LAMP1 (lysosome associated membrane protein 1)
- LAT2 (linker for activation of T cells family member 2)
- LILRB3 (leukocyte immunoglobulin like receptor B3)
- LIPF (lipase F, gastric type)
- MAPRE3 (microtubule associated protein RP/EB family member 3)
- MARK4 (microtubule affinity regulating kinase 4)
- MBD2 (methyl-CpG binding domain protein 2)
- MED25 (mediator complex subunit 25)
- MYBPC3 (myosin binding protein C3)
- N4BP2L2-IT2 (N4BPL2 intronic transcript 2)
- NOX1 (NADPH oxidase 1)
- NR2F1 (nuclear receptor subfamily 2 group F member 1)
- NYNRIN (NYN domain and retroviral integrase containing)
- OPCML (opioid binding protein/cell adhesion molecule like)
- PCM1 (pericentriolar material 1)
- PDE9A (phosphodiesterase 9A)
- PDLIM7 (PDZ and LIM domain 7)
- PIGQ (phosphatidylinositol glycan anchor biosynthesis class Q)
- PIK3C3 (phosphatidylinositol 3-kinase catalytic subunit type 3)
- PKP1 (plakophilin 1)
- PPP2R3B (protein phosphatase 2 regulatory subunit B''beta)
- PSG3 (pregnancy specific beta-1-glycoprotein 3)
- PTPN7 (protein tyrosine phosphatase non-receptor type 7)
- PVR (PVR cell adhesion molecule)
- RHBG (Rh family B glycoprotein)
- RNF125 (ring finger protein 125)
- RPL23AP32 (ribosomal protein L23a pseudogene 32)
- RPS4Y1 (ribosomal protein S4 Y-linked 1)
- S100A7 (S100 calcium binding protein A7)
- S100A8 (S100 calcium binding protein A8)
- SATB2 (SATB homeobox 2)
- SHFL (shiftless antiviral inhibitor of ribosomal frameshifting)
- SLC11A2 (solute carrier family 11 member 2)
- SLC12A4 (solute carrier family 12 member 4)
- SLC1A7 (solute carrier family 1 member 7)
- SLC25A30 (solute carrier family 25 member 30)
- SLCO2A1 (solute carrier organic anion transporter family member 2A1)
- SOCS3 (suppressor of cytokine signaling 3)
- SPIB (Spi-B transcription factor)
- SPON1 (spondin 1)
- SULT4A1 (sulfotransferase family 4A member 1)
- TCF12 (transcription factor 12)
- TDRD12 (tudor domain containing 12)
- TNXB (tenascin XB)
- TRAK1 (trafficking kinesin protein 1)
- TRIM49 (tripartite motif containing 49)
- UCHL1 (ubiquitin C-terminal hydrolase L1)
- WHRN (whirlin)
- WNT8B (Wnt family member 8B)
- ZFP36L1 (ZFP36 like 1 zinc finger CCCH-type)
- ZMIZ2 (zinc finger MIZ-type containing 2)
- ZNF710 (zinc finger protein 710)

Decreased expression (98):
- ABCA7 (ATP binding cassette subfamily A member 7)
- ABL2 (ABL proto-oncogene 2, non-receptor tyrosine kinase)
- ACTL8 (actin like 8)
- ALS2CL (ALS2 C-terminal like)
- B3GNT3 (UDP-GlcNAc:betaGal beta-1,3-N-acetylglucosaminyltransferase 3)
- BTF3P12 (basic transcription factor 3 pseudogene 12)
- CABYR (calcium binding tyrosine phosphorylation regulated)
- CAPG (capping actin protein, gelsolin like)
- CATSPERZ (catsper channel auxiliary subunit zeta)
- CD34 (CD34 molecule)
- CD83 (CD83 molecule)
- CD8A (CD8 subunit alpha)
- CDK3 (cyclin dependent kinase 3)
- CDON (cell adhesion associated, oncogene regulated)
- CHRNA9 (cholinergic receptor nicotinic alpha 9 subunit)
- CLCN6 (Cl-/H+ antiporter 6)
- CLDN17 (claudin 17)
- CNR2 (cannabinoid receptor 2)
- CNTFR (ciliary neurotrophic factor receptor)
- COPZ2 (coat protein complex I subunit zeta 2)
- CTSF (cathepsin F)
- CYP17A1 (cytochrome P450 family 17 subfamily A member 1)
- DAPP1 (dual adaptor of phosphotyrosine and 3-phosphoinositides 1)
- DES (desmin)
- DGAT1 (diacylglycerol O-acyltransferase 1)
- DHX35 (DEAH-box helicase 35)
- DNAI4 (dynein axonemal intermediate chain 4)
- DNMT3A (DNA methyltransferase 3 alpha)
- EHMT1 (euchromatic histone lysine methyltransferase 1)
- ELSPBP1 (epididymal sperm binding protein 1)
- EN2 (engrailed homeobox 2)
- ENO3 (enolase 3)
- EXD3 (exonuclease 3'-5' domain containing 3)
- EXOSC1 (exosome component 1)
- FKBP10 (FKBP prolyl isomerase 10)
- GRPR (gastrin releasing peptide receptor)
- H2AC14 (H2A clustered histone 14)
- H2AC18 (H2A clustered histone 18)
- H2BC17 (H2B clustered histone 17)
- HDAC5 (histone deacetylase 5)
- HOXA4 (homeobox A4)
- HOXC5 (homeobox C5)
- IDI2-AS1 (IDI2 antisense RNA 1)
- IL2RB (interleukin 2 receptor subunit beta)
- IRF6 (interferon regulatory factor 6)
- ITGA3 (integrin subunit alpha 3)
- KCNK12 (potassium two pore domain channel subfamily K member 12)
- KREMEN2 (kringle containing transmembrane protein 2)
- KRT16 (keratin 16)
- LMX1B (LIM homeobox transcription factor 1 beta)
- LRP5L (LDL receptor related protein 5 like (pseudogene))
- MAP2 (microtubule associated protein 2)
- MAP4K2 (mitogen-activated protein kinase kinase kinase kinase 2)
- MSI1 (musashi RNA binding protein 1)
- MXRA8 (matrix remodeling associated 8)
- NDOR1 (NADPH dependent diflavin oxidoreductase 1)
- NEUROD4 (neuronal differentiation 4)
- NOL10 (nucleolar protein 10)
- NPR3 (natriuretic peptide receptor 3)
- PADI1 (peptidyl arginine deiminase 1)
- PDK1 (pyruvate dehydrogenase kinase 1)
- PIM1 (Pim-1 proto-oncogene, serine/threonine kinase)
- PLCD1 (phospholipase C delta 1)
- PODNL1 (podocan like 1)
- POM121 (POM121 transmembrane nucleoporin)
- QSER1 (glutamine and serine rich 1)
- RAB3IL1 (RAB3A interacting protein like 1)
- RAD52 (RAD52 DNA repair protein)
- RFTN1 (raftlin, lipid raft linker 1)
- RIN1 (Ras and Rab interactor 1)
- RNPEPL1 (arginyl aminopeptidase like 1)
- RPL10L (ribosomal protein L10 like)
- SAA4 (serum amyloid A4, constitutive)
- SEC14L5 (SEC14 like lipid binding 5)
- SH2D4A (SH2 domain containing 4A)
- SLC17A2 (solute carrier family 17 member 2)
- SLC3A1 (solute carrier family 3 member 1)
- SLC66A1 (solute carrier family 66 member 1)
- SLC7A9 (solute carrier family 7 member 9)
- SNTG1 (syntrophin gamma 1)
- SPACA9 (sperm acrosome associated 9)
- SPINK5 (serine peptidase inhibitor Kazal type 5)
- TBC1D19 (TBC1 domain family member 19)
- TESC (tescalcin)
- TMEM242 (transmembrane protein 242)
- TRAF2 (TNF receptor associated factor 2)
- UPK2 (uroplakin 2)
- USB1 (U6 snRNA biogenesis phosphodiesterase 1)
- VPS50 (VPS50 subunit of EARP/GARPII complex)
- WFDC2 (WAP four-disulfide core domain 2)
- WNT2 (Wnt family member 2)
- YIF1B (Yip1 interacting factor homolog B, membrane trafficking protein)
- YY2 (YY2 transcription factor)
- ZC3H3 (zinc finger CCCH-type containing 3)
- ZNF16 (zinc finger protein 16)
- ZNF219 (zinc finger protein 219)
- ZNF304 (zinc finger protein 304)
- ZNF507 (zinc finger protein 507)
